Gene set: Belinostat_NCI-H2347
Species: Homo sapiens
Database: Harmonizome dataset Tahoe Therapeutics Tahoe 100M Perturbation Atlas
Description: Belinostat perturbation in NCI-H2347 cell line (Tahoe Therapeutics)
Set type: drug perturbation
Association: gene-drug perturbation associations by differential expression of gene following drug perturbation
Measurement: gene expression by RNA-seq

Increased expression (100):
- FN1 (fibronectin 1)
- HSP90AB1 (heat shock protein 90 alpha family class B member 1)
- APLP2 (amyloid beta precursor like protein 2)
- CANX (calnexin)
- TSC22D2 (TSC22 domain family member 2)
- HNRNPA2B1 (heterogeneous nuclear ribonucleoprotein A2/B1)
- GRB10 (growth factor receptor bound protein 10)
- MYH9 (myosin heavy chain 9)
- PCBP2 (poly(rC) binding protein 2)
- AKAP13 (A-kinase anchoring protein 13)
- P4HB (prolyl 4-hydroxylase subunit beta)
- FNDC3B (fibronectin type III domain containing 3B)
- SPAG9 (sperm associated antigen 9)
- PABPC1 (poly(A) binding protein cytoplasmic 1)
- TPM3 (tropomyosin 3)
- FLNB (filamin B)
- UBA6 (ubiquitin like modifier activating enzyme 6)
- LIMCH1 (LIM and calponin homology domains 1)
- EEF1A1 (eukaryotic translation elongation factor 1 alpha 1)
- VEGFA (vascular endothelial growth factor A)
- DSCAM (DS cell adhesion molecule)
- ADAM9 (ADAM metallopeptidase domain 9)
- CALR (calreticulin)
- KDM6A (lysine demethylase 6A)
- PTK2 (protein tyrosine kinase 2)
- COPA (coat protein complex I subunit alpha)
- YTHDC1 (YTH N6-methyladenosine RNA binding protein C1)
- P4HA1 (prolyl 4-hydroxylase subunit alpha 1)
- RCOR1 (REST corepressor 1)
- MBOAT2 (membrane bound glycerophospholipid O-acyltransferase 2)
- FAM13A (family with sequence similarity 13 member A)
- MARCHF6 (membrane associated ring-CH-type finger 6)
- HSPA8 (heat shock protein family A (Hsp70) member 8)
- FXR1 (FMR1 autosomal homolog 1)
- ZFAND3 (zinc finger AN1-type containing 3)
- SPTBN1 (spectrin beta, non-erythrocytic 1)
- KMT2C (lysine methyltransferase 2C)
- DHX15 (DEAH-box helicase 15)
- TUFT1 (tuftelin 1)
- PDLIM5 (PDZ and LIM domain 5)
- RBPJ (recombination signal binding protein for immunoglobulin kappa J region)
- IGFBP3 (insulin like growth factor binding protein 3)
- ITGB1 (integrin subunit beta 1)
- GFPT1 (glutamine--fructose-6-phosphate transaminase 1)
- HNRNPC (heterogeneous nuclear ribonucleoprotein C)
- GOLGA4 (golgin A4)
- DYRK1A (dual specificity tyrosine phosphorylation regulated kinase 1A)
- CD109 (CD109 molecule)
- BZW1 (basic leucine zipper and W2 domains 1)
- IRF6 (interferon regulatory factor 6)
- WAC (WW domain containing adaptor with coiled-coil)
- UBR5 (ubiquitin protein ligase E3 component n-recognin 5)
- HYCC1 (hyccin PI4KA lipid kinase complex subunit 1)
- UBE2H (ubiquitin conjugating enzyme E2 H)
- CERT1 (ceramide transporter 1)
- SMURF2 (SMAD specific E3 ubiquitin protein ligase 2)
- FUT8 (fucosyltransferase 8)
- PPP2R5E (protein phosphatase 2 regulatory subunit B'epsilon)
- GPBP1 (GC-rich promoter binding protein 1)
- DNAJC5 (DnaJ heat shock protein family (Hsp40) member C5)
- CTNNA1 (catenin alpha 1)
- HNRNPDL (heterogeneous nuclear ribonucleoprotein D like)
- FHIP1A (FHF complex subunit HOOK interacting protein 1A)
- EIF4G1 (eukaryotic translation initiation factor 4 gamma 1)
- TRIO (trio Rho guanine nucleotide exchange factor)
- CCNL1 (cyclin L1)
- SSBP2 (single stranded DNA binding protein 2)
- YWHAZ (tyrosine 3-monooxygenase/tryptophan 5-monooxygenase activation protein zeta)
- PPP1R15A (protein phosphatase 1 regulatory subunit 15A)
- ARIH1 (ariadne RBR E3 ubiquitin protein ligase 1)
- PLEC (plectin)
- USP9X (ubiquitin specific peptidase 9 X-linked)
- APP (amyloid beta precursor protein)
- CHD1 (chromodomain helicase DNA binding protein 1)
- HUWE1 (HECT, UBA and WWE domain containing E3 ubiquitin protein ligase 1)
- SEC23A (SEC23 homolog A, COPII component)
- LRRFIP2 (LRR binding FLII interacting protein 2)
- KDM5B (lysine demethylase 5B)
- NUP58 (nucleoporin 58)
- EPS8 (EGFR pathway substrate 8, signaling adaptor)
- SLMAP (sarcolemma associated protein)
- ANXA2 (annexin A2)
- ITCH (itchy E3 ubiquitin protein ligase)
- ZNF148 (zinc finger protein 148)
- TENT2 (terminal nucleotidyltransferase 2)
- TOP1 (DNA topoisomerase I)
- ARRDC3 (arrestin domain containing 3)
- SETD5 (SET domain containing 5)
- TPR (translocated promoter region, nuclear basket protein)
- OGA (O-GlcNAcase)
- MYO10 (myosin X)
- HNRNPU (heterogeneous nuclear ribonucleoprotein U)
- MICAL3 (microtubule associated monooxygenase, calponin and LIM domain containing 3)
- HELZ (helicase with zinc finger)
- SUPT5H (SPT5 homolog, DSIF elongation factor subunit)
- ERBIN (erbb2 interacting protein)
- PSMD2 (proteasome 26S subunit ubiquitin receptor, non-ATPase 2)
- PSME4 (proteasome activator subunit 4)
- PPARD (peroxisome proliferator activated receptor delta)
- DYNC1H1 (dynein cytoplasmic 1 heavy chain 1)

Decreased expression (100):
FTL, GAPDH, TMSB10, RPL35A, NDRG1, ACTG1, TPT1, RPLP1, MT2A, PTMA, LAMB3, RPS19, RPLP2, S100A10, S100A6, RPL34, EIF1, RPS23, HMGA1, RPS29, RPL32, ISG15, RPS8, RPL8, RPL23,
HSPA5, IFITM3, IFI27, RPS3, RPS6, RPL37A, ITGA2, RPL31, RPS13, RPL9, RPL28, RPL36, HLA-B, RPL37, KRT7, RACK1, G0S2, S100A9, IFI6, RPS14, RPL19, RPS21, COXFA4L3, CALM1, RPS24,
UQCRB, HNRNPH1, RPL30, RPL12, RPS15, RPS16, RPL11, RPS10, RPL36A, S100A11, SLC38A1, CSTB, RPS27A, EEF1D, TUBB4B, RPL38, PARP14, SERPINB1, CALM2, RPS25, UPP1, RPS12, GNAS, RPL15, IFITM1,
NPC2, RPS17, RPS27, RPL5, RPL7A, RPL18, TACSTD2, RPL35, RPS5, BHLHE40, RPL27, VIM, RPS4X, PLAUR, ATP1B1, RPS11, TM4SF1, FBXO32, ATP5F1E, NUCKS1, MDK, SDC4, GPX4, IFI16, KLF6
